# Up-regulated Genes In White Adipose Intestinal Tissue Of HD Q175 Mice PMID26900923

Organism: Mus musculus
Source: Enrichr library HDSigDB Mouse 2021
Set type: gene signatures collected for Huntington's disease research
Resource: https://www.hdinhd.org/

Genes (24):
- Dmac2 (distal membrane arm assembly complex 2)
- Spidr (scaffolding protein involved in DNA repair)
- Spice1 (spindle and centriole associated protein 1)
- Myh4 (myosin, heavy polypeptide 4, skeletal muscle)
- Polr2b (polymerase (RNA) II (DNA directed) polypeptide B)
- Ccdc66 (coiled-coil domain containing 66)
- Il5ra (interleukin 5 receptor, alpha)
- Gpr137c (G protein-coupled receptor 137C)
- Slu7 (SLU7 splicing factor homolog (S. cerevisiae))
- Ppm1e (protein phosphatase 1E (PP2C domain containing))
- Ice2 (interactor of little elongation complex ELL subunit 2)
- Slc25a40 (solute carrier family 25, member 40)
- Ints4 (integrator complex subunit 4)
- Arhgap26 (Rho GTPase activating protein 26)
- Galnt11 (polypeptide N-acetylgalactosaminyltransferase 11)
- Srbd1 (S1 RNA binding domain 1)
- Abhd1 (abhydrolase domain containing 1)
- Ankle2 (ankyrin repeat and LEM domain containing 2)
- Angel2 (angel homolog 2)
- Wdr5b (WD repeat domain 5B)
- Add3 (adducin 3)
- Pspc1 (paraspeckle protein 1)
- Smc1a (structural maintenance of chromosomes 1A)
- Abraxas1 (BRCA1 A complex subunit)

Study: PMID:26900923
